Gene set: GP6
Species: Homo sapiens
Database: Harmonizome dataset LINCS L1000 CMAP CRISPR Knockout Consensus Signatures
Description: glycoprotein VI (platelet). This gene encodes a platelet membrane glycoprotein of the immunoglobulin superfamily. The encoded protein is a receptor for collagen and plays a critical role in collagen-induced platelet aggregation and thrombus formation. The encoded protein forms a complex with the Fc receptor gamma-chain that initiates the platelet activation signaling cascade upon collagen binding. Mutations in this gene are a cause of platelet-type bleeding disorder-11 (BDPLT11). Alternatively spliced transcript variants encoding multiple isoforms have been observed for this gene. [provided by RefSeq, Dec 2011] (NCBI Entrez Gene Database, 51206)
Link: https://ncbi.nlm.nih.gov/gene/51206
Set type: gene perturbation
Association: gene-gene associations by differential expression of gene A following perturbation of gene B
Measurement: gene expression by L1000 assay

Increased expression (250):
LYZ, ID1, JCHAIN, OLFM4, MANSC1, LSM5, SPINT2, MT1F, CCNB1, LGALS13, SORD, CDH1, AGR2, CST3, RTN1, CEACAM6, NMU, CLEC7A, FGFR3, CXCL9, TGFBI, PLBD1, CSRP1, GIMAP6, EPCAM,
FUCA1, TMT1A, EPHB2, AMD1, TSPAN13, MAD2L1, UTP14A, RNASE6, LEF1, LY75, HMMR, DLK1, ANXA3, NUP43, SAMSN1, DNAJA3, EFNB2, PLS1, EIF5A, C2CD5, CD320, GCA, IGFBP2, SLC25A15, GBP1,
NIPSNAP2, C1orf115, DCK, BASP1, NAT1, CCNB2, AKR7A2, DCXR, MT1E, LMNB1, CSGALNACT1, FRAT2, RNF144A, FCER1G, SLC25A13, TBC1D4, LPAR6, CCL19, CDC42, DCTPP1, RAD23B, SKP2, CMPK1, LGR5, CCNA2,
BIRC2, ICAM2, SLC37A4, MRTFB, PSRC1, PBX1, TMEM106C, DLGAP5, OGFOD3, DUOX2, APOC1, TFF3, CXCL14, MT1G, MARCKSL1, ELOVL5, NLRP2, KRT18, BRCA1, GINS1, NTS, RPA3, GIMAP4, KRT8, FBXO21,
COQ2, PRKAR2B, PRKACB, ERI2, BIRC3, TRMT5, BIRC5, SOX9, TMEM97, FZD5, TIMM9, FABP1, PPM1H, SERPINB9, PON2, DEFA5, CDKN1B, RACGAP1, NEK2, NETO2, DEFA6, SIDT2, PLXNC1, ELAPOR1, CYBB,
GPX2, ELOVL6, ARID4A, BANK1, LDLRAP1, SLCO1B3, CEACAM5, UBE2C, ECT2, DMBT1, PCP4, KIF20A, OIP5, RNASE1, DDAH1, PF4, ZDHHC4, P2RY13, TADA2A, ZBTB18, PCYOX1L, FOXM1, SERPINA1, ADAMDEC1, CPVL,
RESF1, RSBN1, IL7R, EFHD2, FBXO5, CLEC4A, REG3A, TXNDC9, LDLRAD4, KAZN, NFE2L2, ANPEP, SUB1, NPY1R, TTC19, NPM3, RGS10, ZFAND1, PRIM1, PCCA, NELL2, GPA33, HMGN4, WFS1, TRAPPC3,
PRC1, RMI1, WWOX, LSM2, NBL1, HGSNAT, LBR, SLC25A11, HMGN2, FPR1, NAAA, SLC25A24, KIF18B, ERLIN2, GNG10, CD93, TGM2, FBL, YKT6, PIP5K1B, CASP1, TPD52, USP48, IGSF6, THAP11,
AURKA, RBM3, NPTX2, FAM171A1, KLRB1, BMI1, SERPINI1, PBK, GINS2, ITGAE, CTNND1, MARCKS, SORL1, CCR7, DCPH1, CRTC3, ACP5, FCGBP, CSF2RB, CPB1, MPZL2, DPYD, KYAT3, LAPTM4B, UBP1,
TRIM28, GALNT3, FYB1, PRKCI, NAV2, PSIP1, SLC39A8, G3BP2, TIMELESS, DCP2, FCN1, MRPS27, PTDSS1, MT1H, HADHA, CD2, POLR3K, ENC1, PPP1R2, MRPS2, GSTM3, EPB41L4B, NDRG3, GRIA2, CLDN3

Decreased expression (250):
CRYAB, YBX3, KLF6, THBS2, ADM, SERPINB2, IFI27, GADD45A, PPP1R15A, DMTF1, PMAIP1, AKR1C2, CRABP2, ATF3, HSPB8, MX1, KRT14, SCGB2A2, INHBA, TUBB2A, RRAGD, HSPA1A, IFIT1, ECM1, KRT23,
RFTN1, DDIT3, MIR22HG, BTG1, DEFB1, ADH1B, H2BC5, GULP1, GRB7, BHMT2, AKR1C1, PBX3, ISG15, ADAMTS5, MVP, APOD, SCGB2A1, CYB5R2, EGR1, PTHLH, POSTN, DKK1, H1-2, KHDRBS3, HSPB1,
MAP1LC3B, PDE4DIP, CITED2, NEAT1, ACTA2, TGFBR3, TTN, NDRG1, KLK5, DYRK3, EMC2, EHHADH, CCN3, SLC1A1, NR4A2, SCGB1D2, PAPSS2, ATF4, PIEZO2, ASS1, SPINK1, HMOX1, ANGPTL4, CCDC86, NEFM,
UBE2L6, RBMS1, AHNAK, IFIT3, BTF3P11, NVL, TRIM22, IFI44L, E2F2, ZMAT3, F3, PELI1, SLIT2, G0S2, PRNP, EXOC5, AHNAK2, CHAC1, DNAJB1, S100A7, GADD45B, HOXC10, MME, IFI16, SERPINB8,
KLHL41, PPP2R5E, OPHN1, TNNC1, FHL1, RBPJ, MN1, PERP, GOLGA8A, EXT1, CA2, FRS2, FGB, AHSA1, RCAN1, CCN2, CRCT1, TNFAIP6, DUSP1, PCOLCE2, DNAJB2, POPDC3, AOX1, FNDC3B, DNAJB9,
DUSP2, ASPA, MGLL, FHOD3, UBE2H, EHD3, PPP1R1A, FMO1, WNK1, PKD1P1, CALML3, HSPA6, CGRRF1, HBEGF, EFHD1, TCF4, FGF9, RUNX1, ACSL1, SNAPC1, CYP1B1, UBR5, IPO13, UBASH3A, RRAGC,
GNA13, RHCG, GLRX, AZU1, CTSA, H2BC12, SNAI2, YPEL5, TFPI2, KRT15, PEG10, CLDN8, KLK11, HELZ, OPTN, MFAP5, NPIPA1, IGFBP6, XPO7, ANGPT1, CD1B, MAFG, ABHD17B, RRAD, MED13,
SRSF5, CDKN1A, GPR88, ABCA1, CAV2, DDX3Y, DNAJA1, IER5, GBA1LP, RARRES2, MDM2, GALNT14, JMJD6, ENPP2, IFRD1, SASH1, ZNF281, VEGFA, NFATC3, RAB1A, CAVIN3, LIF, CEL, RNH1, ZBTB43,
PDZD2, BHMT, SLC16A7, RGCC, MBL2, BBOX1, NR1H2, NFKBIA, INAVA, WDR26, TIPARP, RSRC2, SNTB1, SWAP70, DKK2, JAK1, DUSP5, MXRA5, FADS3, IVNS1ABP, HSPA4L, ABCA6, GABRP, UGT2B4, COPA,
JUNB, PTPN13, ATP6V1C1, CD1E, PGAP3, ELL2, YIPF5, ACTA1, EIF3H, ZC2HC1A, CALB1, FOXC1, EIF6, BMP2, FMO2, LMCD1, COL15A1, RYBP, NFIL3, BRD2, IL1B, MCM2, HBP1, MEG3, ANTXR1
